Brivudine_NCI-H2347
Homo sapiens, Harmonizome dataset Tahoe Therapeutics Tahoe 100M Perturbation Atlas

Brivudine perturbation in NCI-H2347 cell line (Tahoe Therapeutics)

Set type: drug perturbation
Association: gene-drug perturbation associations by differential expression of gene following drug perturbation
Measurement: gene expression by RNA-seq

Increased expression (100):
HSP90B1, HSP90AB1, PABPC1, HSPA5, PTMA, APLP2, FTL, CALR, UBC, HSP90AA1, ACTG1, MYH9, ASPH, NPM1, EEF2, LDHA, EEF1A1, ENO1, RPS3, POTEF, GOLGA4, CANX, ADAM9, SPAG9, ATP1B1,
AKAP13, SDC4, TPM3, FN1, MYO6, PPP1R15A, CCNL1, UBE2E2, ZSWIM6, PRRC2C, COPA, CALU, RBM25, PKM, SLC38A1, YTHDC1, SMYD3, TPR, EZR, EEF1G, RHOA, UBR5, KDM5B, HNRNPA1, PCBP2,
RNF145, P4HA1, RPL3, HNRNPA2B1, MSN, FLNB, KMT2E, KTN1, PGK1, TSC22D2, HNRNPU, ABTB2, CTNNB1, RACK1, HMGB2, HSPA8, FXR1, KMT2C, CSDE1, RPL8, CALM1, EPS8, CALM2, SLC2A3, MBNL1,
RBPJ, FAM13A, AREG, ALCAM, DNAJC5, NAP1L1, VEGFA, SRPK2, ABL2, H1-0, OSBPL8, GAPDH, HNRNPC, MYO10, TMBIM6, TMF1, EIF4A2, RPS13, RBM39, ERBIN, MYL6, ENAH, TRIO, CHD1, G3BP2

Decreased expression (100):
- ITGA2 (integrin subunit alpha 2)
- CCND1 (cyclin D1)
- LPP (LIM domain containing preferred translocation partner in lipoma)
- EFNA5 (ephrin A5)
- PARP14 (poly(ADP-ribose) polymerase family member 14)
- SAMD4A (sterile alpha motif domain containing 4A)
- IGFBP3 (insulin like growth factor binding protein 3)
- FBXO32 (F-box protein 32)
- IFI27 (interferon alpha inducible protein 27)
- IFI6 (interferon alpha inducible protein 6)
- NDRG1 (N-myc downstream regulated 1)
- PLSCR1 (phospholipid scramblase 1)
- RPL35A (ribosomal protein L35a)
- NAV2 (neuron navigator 2)
- MX2 (MX dynamin like GTPase 2)
- CSTB (cystatin B)
- MDM2 (MDM2 proto-oncogene)
- DCBLD2 (discoidin, CUB and LCCL domain containing 2)
- ERRFI1 (ERBB receptor feedback inhibitor 1)
- OCLN (occludin)
- DSG2 (desmoglein 2)
- SLC5A3 (solute carrier family 5 member 3)
- TMSB10 (thymosin beta 10)
- LMO7 (LIM domain 7)
- NRIP1 (nuclear receptor interacting protein 1)
- IFITM3 (interferon induced transmembrane protein 3)
- FBXO34 (F-box protein 34)
- PLAU (plasminogen activator, urokinase)
- ERO1A (endoplasmic reticulum oxidoreductase 1 alpha)
- ARHGAP20 (Rho GTPase activating protein 20)
- CAB39 (calcium binding protein 39)
- HMGA1 (high mobility group AT-hook 1)
- LRMDA (leucine rich melanocyte differentiation associated)
- LAMB3 (laminin subunit beta 3)
- GRB10 (growth factor receptor bound protein 10)
- FTH1 (ferritin heavy chain 1)
- SPATS2L (spermatogenesis associated serine rich 2 like)
- CAPN2 (calpain 2)
- IFI44L (interferon induced protein 44 like)
- MX1 (MX dynamin like GTPase 1)
- ISG15 (ISG15 ubiquitin like modifier)
- ARF1 (ARF GTPase 1)
- CDCP1 (CUB domain containing protein 1)
- SVIL (supervillin)
- VGLL3 (vestigial like family member 3)
- SEMA4B (semaphorin 4B)
- NRP1 (neuropilin 1)
- MACC1 (MET transcriptional regulator MACC1)
- ZHX2 (zinc fingers and homeoboxes 2)
- WARS1 (tryptophanyl-tRNA synthetase 1)
- IFI16 (interferon gamma inducible protein 16)
- ARHGEF3 (Rho guanine nucleotide exchange factor 3)
- DDX60L (DExD/H-box 60 like)
- S100A10 (S100 calcium binding protein A10)
- RAB27B (RAB27B, member RAS oncogene family)
- LOXL2 (lysyl oxidase like 2)
- ANTXR2 (ANTXR cell adhesion molecule 2)
- MRPS6 (mitochondrial ribosomal protein S6)
- PARP4 (poly(ADP-ribose) polymerase family member 4)
- OAS2 (2'-5'-oligoadenylate synthetase 2)
- LIMCH1 (LIM and calponin homology domains 1)
- F3 (coagulation factor III, tissue factor)
- PPP2R3A (protein phosphatase 2 regulatory subunit B''alpha)
- PARP9 (poly(ADP-ribose) polymerase family member 9)
- SOX4 (SRY-box transcription factor 4)
- DDX60 (DExD/H-box helicase 60)
- TTC9 (tetratricopeptide repeat domain 9)
- SLC34A2 (solute carrier family 34 member 2)
- SACK1A (scaffolding CK1 anchoring protein A)
- S100A4 (S100 calcium binding protein A4)
- GNB1 (G protein subunit beta 1)
- ITGB8 (integrin subunit beta 8)
- LY6E (lymphocyte antigen 6 family member E)
- PLAUR (plasminogen activator, urokinase receptor)
- RAB1B (RAB1B, member RAS oncogene family)
- HLA-B (major histocompatibility complex, class I, B)
- ITGA3 (integrin subunit alpha 3)
- NT5E (5'-nucleotidase ecto)
- RAI14 (retinoic acid induced 14)
- IFITM1 (interferon induced transmembrane protein 1)
- NSD1 (nuclear receptor binding SET domain protein 1)
- OAS3 (2'-5'-oligoadenylate synthetase 3)
- HMGA2 (high mobility group AT-hook 2)
- PHLDB2 (pleckstrin homology like domain family B member 2)
- DTNA (dystrobrevin alpha)
- HERC6 (HECT and RLD domain containing E3 ubiquitin protein ligase family member 6)
- TMEM62 (transmembrane protein 62)
- BMAL2 (basic helix-loop-helix ARNT like 2)
- KLF7 (KLF transcription factor 7)
- RBM47 (RNA binding motif protein 47)
- EIF2AK2 (eukaryotic translation initiation factor 2 alpha kinase 2)
- ATXN10 (ataxin 10)
- CTSS (cathepsin S)
- TJP2 (tight junction protein 2)
- TMEM117 (transmembrane protein 117)
- PATJ (PATJ crumbs cell polarity complex component)
- TUBB (tubulin beta class I)
- IRF9 (interferon regulatory factor 9)
- KCNQ5 (potassium voltage-gated channel subfamily Q member 5)
- ITGB4 (integrin subunit beta 4)
